# ZFP3

Organism: Homo sapiens
Source: CM4AI KOLF21J CRISPRi Gene Perturbation Atlas, Harmonizome

Up-regulated genes (198):
EZHIP, PPHLN1, SERINC4, CTAGE15, GOLGA8O, SERPINB10, SLFN12L, FRG1, AKR1A1, ARSH, PGA3, LY9, PENK, ZCCHC12, METTL21C, CALML6, CTXND2, RNF224, ROPN1B, MAGEA9B, RASAL2, CYP26B1, C6orf47, FGL2, EYA1,
PLEK2, DCAF8L2, ABCA9, FOXC1, PRRT1B, CCDC197, GDF9, CYSLTR1, CSPG4, H2BC3, CCDC198, RIN2, CYP4B1, SLC34A1, RGS8, NR1I3, NACAD, ERFL, THEM5, CRYBB2, ELOVL3, PANK1, SAXO3, CEACAM6, FSCN2,
PRH2, ACSM4, C17orf114, ALPG, CLEC9A, HHEX, XCL2, VN1R2, GPAA1, SARS2, CLRN2, SLC45A2, TMEM271, MAN2C1, PCDHGC4, DHRS7C, LIPE, BNIP5, GBP4, F5, AFM, MCRS1, ZNF420, CIB3, GRHL1,
LSP1, TIGIT, CDKN1B, NTHL1, CASP4, AIF1, NUTM2D, ARR3, DTHD1, NISCH, UMODL1, IPO8, TAGAP, CXCL13, BANK1, KRT16, DNHD1, SLC17A3, KCNN4, ATP13A5, ACR, CDHR5, CYP3A4, MS4A4A, ERRFI1,
C11orf97, ARMH2, ATP10A, CCNO, CBY2, EEF1D, SHISA8, SERPINB7, ATOH8, CACNA1D, CEBPE, SCRT1, PSPC1, DBT, SAA4, MCC, OPALIN, IL6, OR10A4, KCNK4, OR10AG1, TOM1L2, TMEM184A, SNAI2, PLVAP,
ULBP1, LDHB, TRIM31, PSG8, AMER3, ARRB2, ANXA13, NLRP2, RHOC, OPN5, KCNRG, ZNF556, VN1R1, MKRN3, OR6J1, PRG2, ANXA2R, CYSTM1, VWA5B2, LOC102724877, CCL27, SRL, PRG3, BIN3, PAX6,
OTULINL, DDN, GVQW3, DMBT1, PLEKHH2, SERPINA1, HS3ST2, FAM156A, COL19A1, CNTF, NOC3L, POU3F3, VCX2, TM4SF20, GALR2, E2F7, TFF2, PARP14, ZNF257, CAGE1, DEFB109B, UNC119, C1orf122, UCN2, CSTA,
GPAT2, SH3TC1, NUPR1, ACCSL, ONECUT3, ASB17, ISX, KIF4B, OR1A1, PLGLB2, GBP6, KIF2B, SLC10A2, NAPG, ANKRD12, ALG9, SLC16A9, SLC7A9, CCR4, PLEKHF1, KLRC2, OTOR, CYP4F22
